# CB-20-ND22_1uM

Organism: Homo sapiens
Source: Harmonizome dataset NIBR DRUG-seq U2OS MoA Box Gene Expression Profiles
Set type: drug perturbation
Association: gene-drug perturbation associations by differential expression of gene following drug perturbation
Measurement: gene expression by RNA-seq

Dose=1uM, (2S)-2-[[(2S)-2-[[cyclohexylmethyl(hydroxy)phosphoryl]amino]-4-methylpentanoyl]amino]-3-(1H-indol-3-yl)propanoic acid, Endothelin-Converting Enzyme (ECE) Inhibitors targeting ECE1, ECE2 (Novartis, 10028014)

Increased expression (4):
DHRS2, MYL2, MTHFD1, RPL35

Decreased expression (2):
- PGAM4 (phosphoglycerate mutase family member 4)
- MAP2K5 (mitogen-activated protein kinase kinase 5)

Link: https://pubchem.ncbi.nlm.nih.gov/compound/10028014
